Organism: Homo sapiens
Source: Enrichr library LINCS L1000 Chem Pert Consensus Sigs
Set type: genes differentially expressed after treatment with a drug or compound
Resource: https://maayanlab.cloud/sigcom-lincs/#/Download

Up-regulated or higher (248):
IL1R2 RTN2 CCL17 STC2 GPI IL6ST PTPRN2 PDK4 MT1E MT1F MCAM UCHL1 IL17RB RNF167 STK17A NOP56 NRN1 G3BP1 NBL1 CEACAM7 ZFP36L1 ADO NETO2 TPM1 MPDZ
FOSL1 ABCB1 NEFH ZMAT3 DRC9 SHC1 CLDN1 PALLD COL8A1 TFRC SFRP1 FKBP1A ME2 PHLDA2 BHLHE41 MT2A CFI LXN MXRA7 CYP1A1 CASP2 ADIRF PUF60 PLOD2 PNMA1
NOLC1 PLK2 OMD EFEMP2 FBN2 WFDC2 MXI1 EMCN ESYT1 SERPINE2 MICAL2 NAP1L3 TLR4 VEGFA ABLIM1 VASH1 EGFL6 ST3GAL5 BBOX1 CAV2 COL11A1 ALDH1A2 P3H2 DHCR24 POSTN
PCNA LMCD1 OLFML2A SPARC TGFA AMOTL2 PFKP CXCL6 ARHGAP29 FAM171A1 GLIPR1 RND3 FCGR3B MSMB PRNP CLIP2 LGALS1 EGR2 REPIN1 EPN2 ADGRL4 ATP6V1D MTA1 CD200 ITM2A
PADI2 HEY2 GNG12 ADCY1 PFKFB3 NRG1 ADAM19 KRT18 ANXA1 CCN2 CXCL1 PITPNC1 RGS4 MNDA ADGRG2 PNMA8A FKBP14 ANKRD11 PGAM1 CNN3 LYZ ST6GAL1 NASP WLS PTGER4
BCAT1 FHL2 NEBL SPON1 EVI5 SORD ASRGL1 LPXN BGN S100A11 IGFBP3 CDH2 ABHD6 KAZN ANPEP RPS6KA2 ACSL1 HBEGF ZEB2 COQ8A WNT5B CAVIN1 MAF RGS5 HMGCS1
IGFBP2 COL9A3 RBP1 SH3BP4 FXYD6 MAMLD1 ASAP1 HNRNPAB GNAI1 MT1M EDIL3 COTL1 PIK3CD ITGAM RET TUBB2B SEMA5A RARRES1 TM4SF1 MPPED2 PLAT CFAP20 ADGRL2 EAPP GASK1B
NMB WASF3 PRR5L MT1H FSTL1 MACF1 RASSF2 IL1RAP ANXA3 APBB2 IGFBP4 DCBLD2 PPRC1 DAXX INPP5F BEX1 TCFL5 PTPRE NUP85 RNF130 CANT1 SVIL RARRES2 BCAS1 ARHGEF40
SERPINE1 LAMB1 FIS1 DHRS2 ZBED2 CCDC86 HSPH1 PPP1R16B NPTX2 CXCL13 PRRG1 ASS1 PKP2 TEK GPM6B STEAP1 VSNL1 ARG2 RBM48 PDLIM4 AKAP12 TYROBP SAMD4A TSPYL5 STK10
RUBCNL GPR137B PODXL PLSCR4 CHN1 ST6GALNAC2 RALB EPB41L3 MT1HL1 TBC1D4 ST8SIA1 RGCC CDH5 CYP4B1 GREB1 CCN1 EPHA2 DLG5 S100A10 DNAJB4 ELANE TGFBI TGFBR2

Down-regulated or lower (245):
ACTA2, ACTB, ACTC1, ACTG2, ADAM28, ADGRG1, ADM, AGGF1, AGR2, AKR1B10, AKR1C1, AKR1C2, ALDH3B2, AMIGO2, AMMECR1, ANXA4, AP1M2, APOD, AQP1, ARG1, ARPP19, ATP2B1, ATP5IF1, ATP6V1G1, ATP7A,
BMP4, BNIP3L, BTG1, C1S, CA12, CALB1, CALML3, CALML5, CAMK2N1, CASP10, CASP8, CCL5, CD163, CD38, CD48, CDC25B, CDK1, CEP57, CETN3, CFD, CGA, CHPT1, CLGN, CPA3, CPS1,
CRISP3, CRYM, CTSK, CXCL10, CXCL11, CXCL14, CXCL2, CXCL3, CXCL9, CXCR4, CYBA, DAPK1, DCLK1, DEFB1, DENND1A, DEPP1, DEPTOR, DNAJA3, DPEP1, DPYD, DPYSL2, DSC1, DYNLT1, DYRK1A, E2F2,
ELF5, EPHA4, ESRP1, F13A1, F5, FAM3C, FBLN1, FGFR3, FLG, FMO5, FTH1, GANAB, GCH1, GCHFR, GEM, GGT1, GPX2, GULP1, HAL, HERC5, HEXB, HMGCS2, HMGN3, HNMT, HOPX,
HOXC6, HPGD, HSD17B2, HSDL2, IDE, IFI30, IFI35, IFI44, IFI44L, IFIT1, IFIT3, IFITM1, IGFBP6, IGLL1, IL13RA2, IL18, IRF7, ISG15, ISG20, ITGB3BP, ITGBL1, JCHAIN, JUP, KANK1, KIF14,
KIF20A, KLF2, KRAS, KRT1, KRT14, KRT16, KRT17, KRT23, KRT6A, KYNU, LAD1, LAMB3, LAP3, LAPTM4B, LGALS2, LMO4, LTBP1, LYPD3, LYPLA1, MAP4K3, MAP7, MLC1, MUC5B, MYH11, MYLK,
NAMPT, NAT1, NDNF, NR3C1, NTRK2, NUSAP1, OAS1, OAS3, OIP5, OSBPL3, PBK, PDE10A, PDIA3, PERP, PFKL, PI3, PLA1A, PLBD1, PLN, PLPP3, PPA1, PPL, PRDX4, PRPF4, PSCA,
PSRC1, PTPN3, RAB11FIP2, RAB25, RAD23B, RBBP4, RBM38, RBM47, RGS17, RHOC, RIPK2, RTF1, S100A2, S100A7, S100P, SCGB1D2, SCGB2A2, SCN3A, SCRG1, SDC1, SERPINB5, SESN1, SFN, SH3TC1, SIK1,
SIX2, SKAP2, SLC39A8, SLC7A7, SLN, SOD2, SOX9, SPINK1, SPRR1A, SPRR1B, SRC, SSBP2, SSX1, STAT1, STAT4, STK3, SULT1C2, SYNM, TCEA1, TCIM, TFPI, THAP12, TIMM9, TM4SF20, TM4SF4,
TMC5, TMEM259, TMPRSS4, TOX3, TPD52L1, TPSB2, TRIM29, TRIM33, TSC22D1, U2AF1, USP25, USP9Y, VAMP8, VDAC1, VSIG4, WDR7, YBX3, YWHAH, ZFP36L2, ZNF586

Set: Z-154373220
